Organism: Homo sapiens
Source: Enrichr library LINCS L1000 Chem Pert
Set type: genes differentially expressed after treatment with a drug or compound
Resource: https://clue.io/

Up-regulated or higher (8):
PTH, ADGRG1, HLA-DOA, CASP6, CRYGC, KAZN, CRYGB, CYP2A7

Down-regulated or lower (13):
ABAT, ARHGAP28, CALU, CCR9, CD86, CD8A, CMAS, HEATR1, IFNGR1, IL12A, INHBE, NOX4, NR3C1

Set: CPC005 VCAP 24H-n-formylmethionylalanine-10.0
